# GSE246335_4_v_2_tp53_human

Organism: Homo sapiens
Source: Harmonizome dataset RummaGEO Gene Perturbation Signatures
Set type: gene perturbation
Association: gene-gene perturbation associations by differential expression of genes across RNA-seq samples from NCBI GEO
Measurement: gene expression by RNA-seq

molm13 tp53+/+ resting replicate na cell line human aml tp53 wt none vs molm13 tp53 / resting replicate na cell line human aml ko none (RummaGEO, )

Increased expression (65):
COQ2, ANKRD12, RAB21, IFT57, ITGA7, LPIN2, RBM15, TM2D2, EEIG1, ALG8, LRR1, RAB22A, TM2D3, SLCO3A1, SHLD2, ZBED6, ZBTB34, TBKBP1, RHOC, SMIM10, MSL2, C22orf39, KIF4A, POC1B, LRP3,
DMPK, PLCXD1, POLR3A, SHPRH, ALG9, PRMT9, MRPL1, KIAA0319L, ATF7IP2, ZNF23, GBP5, CCDC90B, KAT14, CDCA7L, SOX4, LMO7, MPHOSPH6, PDSS2, GTF2H3, PHF2, CBX8, SAMD9L, ANKRD36, NPC1, SUN1,
UXS1, LARP1, MSRB3, BCR, ZSCAN2, TRMT2B, SIN3B, ANKH, AGPAT1, SMIM26, GCLC, MYO6, KCNG1, TACO1, INAVA

Decreased expression (97):
ZNF580 FIZ1 SLC12A4 HLA-B ENTPD5 TNRC6C COLQ NPTN FBXO34 GPATCH11 CADM1 GLI4 GCLM SBF2 ZNF511 DMAP1 CLCN5 SIAE ZNF557 WTAP UBASH3B CDC50A DEGS1 CD109 ZDHHC16
GCNT1 KLF3 NDUFB4 DEAF1 PDIK1L PGAP2 ZNF185 SIRT1 RNF170 GIMAP6 FBXW7 ABRAXAS1 STX12 RABEPK PDZD7 EVI5 USP25 LTN1 PEX11B EEF1A1 SOAT1 STX7 GPR85 MDM2 IFT56
ARL15 SART1 TMEM116 WDPCP MALT1 BABAM1 SESN1 SELENON ZBTB44 RPS12 MS4A7 TLR2 TIFA MS4A6A ZMAT1 TOR1B BMP2K SMIM11 TXNDC9 EMC6 LHFPL2 PDPK1 OTUD5 FA2H NUP42
PRKRIP1 SNX24 NBDY ABI2 LRP12 UROS AP1G2 RNASEL TRIM22 HIGD1A DDIT3 NPL NCAM2 CACNB3 RABGEF1 PPIL1 CDAN1 POLG2 RPL13A TMEM9B JMJD8 ZNF891

Study: GSE246335
Link: https://rummageo.com/term-search?q=GSE246335
